Gene set: ASMT
Species: Homo sapiens
Database: Harmonizome dataset CM4AI KOLF21J CRISPRi Gene Perturbation Atlas
Set type: gene perturbation
Association: gene-gene perturbation associations by differential expression of gene A following perturbation of gene B
Measurement: gene expression by RNA-seq

Increased expression (204):
SAMD5 NDST4 AOC3 GNGT2 SHISA3 FBP1 PSORS1C1 SMR3B IRGM PIK3R6 LDHC AKNAD1 CCR6 ACKR3 GALR2 TNFSF4 PRSS55 COL15A1 ZAR1L P2RY8 DAW1 ZNF208 GLYAT MILR1 CD163
FGL2 NPPB MYRF PGAM4 OR8A1 PON1 EPPIN FETUB TRPC5OS TMEM72 FSCN2 ANKRD34A GFI1 SLC39A5 CCNB3 GABRA6 FAM156B DMRTC1B HSD3B2 PAX5 PAX7 KCNJ4 OR10A6 TM4SF20 NCF1
LGALS2 GPR52 SMIM32 GUCY1A1 PMIS2 HTD2 STYXL2 ROPN1B PDC C1QTNF9B ADRB1 SPATA46 TMEM273 SPDYE8 FAM240A WASH8P LINC02268 H4C14 CLEC20A CFAP107 CBY2 LY6K C15orf62 F5 LIX1
THPO CHRD ATP13A5 OR2A5 PRB1 CD274 COLEC10 OVOL3 PGC ANAPC11 PRG4 GPR85 FMR1NB VCX3A SBSN CCR3 GJD2 MS4A4A RAD9B CTAGE4 CLRN2 OR56A4 CNTF MYF6 RPA4
PCDHGB4 KRT15 KCNC2 PLA2G4E CMTM2 HSPB7 ANKRD62 CALML6 AGR3 ABCA13 KLF2 GOLGA6B ADAM7 EVI2A GAS2L2 PCDHAC2 CA5A SIGLEC15 DMRT1 SPATA9 TEX12 SIAH3 ZCCHC12 IDI2 CHI3L2
ODF1 FAM90A12 CD52 SERINC4 NUTM2D POTEI CIB3 APOL5 ANXA2R APOL3 FXYD2 IRX1 TGM6 NLRP3 IL17B SMCO1 OR14A16 GPRC5D POTEF GLT6D1 GH2 SLC10A6 MYL7 TDRD9 LYNX1
PCDHA13 HAUS8 SETMAR CFAP119 H3C13 SLC25A48 AGBL1 SELENOV TMED2 TMEM8B SLC9A5 MTHFD2L WASL DGKQ CPNE1 BCCIP DDT PPP4C P4HA1 RYR2 H4C3 GGA3 UHRF1 SERPINA5 LRRFIP1
F2RL2 UNC13C ACTR3C ADH6 TTLL10 LOC124903233 NMBR HIGD1B ETV7 SLC16A10 RASGEF1B DPPA3 CLEC4C ADAM21 IRF2-DT IMMP2L NOXO1 MTERF4 TENT5D ZNF471 GLG1 RMI2 HMGCR PIP5K1A CZIB
CEACAM1 STK33 ANKRD13C SUCLG1

Decreased expression (94):
- ABHD1 (abhydrolase domain containing 1)
- RNASEL (ribonuclease L)
- BTBD19 (BTB domain containing 19)
- FAM50B (family with sequence similarity 50 member B)
- TMEM45B (transmembrane protein 45B)
- CHRNG (cholinergic receptor nicotinic gamma subunit)
- PDCL2 (phosducin like 2)
- PLAAT2 (phospholipase A and acyltransferase 2)
- TMEM115 (transmembrane protein 115)
- LTF (lactotransferrin)
- PRMT3 (protein arginine methyltransferase 3)
- OR10A2 (olfactory receptor family 10 subfamily A member 2)
- ADAT3 (adenosine deaminase tRNA specific 3)
- DEFB134 (defensin beta 134)
- SLC16A8 (solute carrier family 16 member 8)
- LAMP3 (lysosome associated membrane protein 3)
- AMDHD1 (amidohydrolase domain containing 1)
- C19orf67 (chromosome 19 open reading frame 67)
- FLI1 (Fli-1 proto-oncogene, ETS transcription factor)
- CXCR2 (C-X-C motif chemokine receptor 2)
- STRC (stereocilin)
- LMX1A (LIM homeobox transcription factor 1 alpha)
- H2BC12 (H2B clustered histone 12)
- PHF24 (PHD finger protein 24)
- CASQ1 (calsequestrin 1)
- FMO3 (flavin containing dimethylaniline monoxygenase 3)
- HNRNPR (heterogeneous nuclear ribonucleoprotein R)
- ITIH6 (inter-alpha-trypsin inhibitor heavy chain family member 6)
- COL17A1 (collagen type XVII alpha 1 chain)
- ENTPD3 (ectonucleoside triphosphate diphosphohydrolase 3)
- NGF (nerve growth factor)
- CBX8 (chromobox 8)
- ADAMTS19 (ADAM metallopeptidase with thrombospondin type 1 motif 19)
- MCM3AP (minichromosome maintenance complex component 3 associated protein)
- PELI3 (pellino E3 ubiquitin protein ligase family member 3)
- ARL9 (ARF like GTPase 9)
- CCK (cholecystokinin)
- TMEM253 (transmembrane protein 253)
- WDR5B (WD repeat domain 5B)
- GABRR3 (gamma-aminobutyric acid type A receptor subunit rho3)
- RPS25 (ribosomal protein S25)
- ZNF791 (zinc finger protein 791)
- FRMD4A (FERM domain containing 4A)
- BCAN (brevican)
- NCR1 (natural cytotoxicity triggering receptor 1)
- TRIM56 (tripartite motif containing 56)
- ARRB2 (arrestin beta 2)
- UBE2L6 (ubiquitin conjugating enzyme E2 L6)
- NPDC1 (neural proliferation, differentiation and control 1)
- SNCG (synuclein gamma)
- PNKP (polynucleotide kinase 3'-phosphatase)
- C15orf40 (chromosome 15 open reading frame 40)
- SLC13A5 (solute carrier family 13 member 5)
- GABRD (gamma-aminobutyric acid type A receptor subunit delta)
- ACTA2 (actin alpha 2, smooth muscle)
- PF4 (platelet factor 4)
- RGL4 (ral guanine nucleotide dissociation stimulator like 4)
- KISS1R (KISS1 receptor)
- SH3RF3 (SH3 domain containing ring finger 3)
- MAP3K8 (mitogen-activated protein kinase kinase kinase 8)
- EED (embryonic ectoderm development)
- NDUFA6 (NADH:ubiquinone oxidoreductase subunit A6)
- SELENOM (selenoprotein M)
- RPS13 (ribosomal protein S13)
- MFAP3L (microfibril associated protein 3 like)
- LRRTM2 (leucine rich repeat transmembrane neuronal 2)
- LRP11 (LDL receptor related protein 11)
- SH3GL1 (SH3 domain containing GRB2 like 1, endophilin A2)
- PIGN (phosphatidylinositol glycan anchor biosynthesis class N)
- USE1 (unconventional SNARE in the ER 1)
- ATP6V0B (ATPase H+ transporting V0 subunit b)
- LHFPL6 (LHFPL tetraspan subfamily member 6)
- GNB1L (G protein subunit beta 1 like)
- ATP2B1 (ATPase plasma membrane Ca2+ transporting 1)
- ABCC8 (ATP binding cassette subfamily C member 8)
- TCF7L1 (transcription factor 7 like 1)
- TMEM200A (transmembrane protein 200A)
- SPATA18 (spermatogenesis associated 18)
- TMEM79 (transmembrane protein 79)
- BTN3A3 (butyrophilin subfamily 3 member A3)
- NEK7 (NIMA related kinase 7)
- LRRCC1 (leucine rich repeat and coiled-coil centrosomal protein 1)
- ZP3 (zona pellucida glycoprotein 3)
- TGS1 (trimethylguanosine synthase 1)
- RPL27A (ribosomal protein L27a)
- SPINT1 (serine peptidase inhibitor, Kunitz type 1)
- SLC3A1 (solute carrier family 3 member 1)
- TXNDC17 (thioredoxin domain containing 17)
- ZSCAN9 (zinc finger and SCAN domain containing 9)
- SMAD5 (SMAD family member 5)
- ZMYM4 (zinc finger MYM-type containing 4)
- HBP1 (HMG-box transcription factor 1)
- VPS45 (vacuolar protein sorting 45 homolog)
- LRRC47 (leucine rich repeat containing 47)
